Organism: Homo sapiens
Source: Enrichr library Sciplex Drug Perturbation Signatures 2025
Set type: genes differentially expressed after treatment with a drug or compound
Resource: https://jaspar.elixir.no/

Up-regulated or higher (500):
HP1BP3 RTN3 CANX SUCLG2 NR2F2 PHGDH RPL23A PITPNC1 PA2G4 SLC7A5 SMC4 AHNAK2 SUPT5H ILF3 XRCC5 WWP2 KLHL25 RPSA WDPCP PRKDC TTC17 DDX51 LRRC8A POM121C RPL27A
FARP2 WDHD1 PDLIM5 RNFT2 TRIM56 SLC25A5 CDC42BPA HECTD1 TNPO2 FGD4 CREB1 TOPBP1 LRIG1 PTMS SF3B3 GSTP1 PPP1R12A THRAP3 NCAPD2 TPI1 LACTB2 MCM10 PERP PFN1 NT5C2
VDAC1 ANKFY1 NFIB TLE5 PUM2 STT3B ATP2C1 RBMX CENPF UBL4A CAPNS1 BMP6 FXR1 CHKA ADGRV1 CENPB MGST1 ZNF106 BUD31 KRT7 PDSS2 RPL18 USP34 S100A6 XRCC2
EEF1B2 SLC38A1 NDUFAB1 RERE SLC12A2 CTDSPL2 FBXO17 FNBP1L BLM PLEKHA7 RABEPK NUDT5 R3HDM2 PSMB7 KPNA1 ARF1 AFF4 LIMK2 VPS13D AURKA ACTG1 IMMP2L IQGAP3 SLC19A1 AKR1C1
OLA1 DCAF6 CCNI CUL3 NUP153 HDAC1 HNRNPC CLMN EPB41L1 TMEM131 CXXC1 XPO1 ATAD2 ECI1 TUBA1B DDX23 ZFR CENPE CARHSP1 NFATC2IP AKR1B10 ECPAS RPS9 SLC25A2 TIMM17B
PSMC4 DCP1A SGCD GALNT10 BAZ2A LARGE1 VPS72 PLCH1 CALR ASCC1 JPT2 WDR1 PLOD1 DAG1 SLC39A6 TSPAN14 TCERG1 CEP78 ALDH3A1 PKM RAD18 BASP1 HNRNPD SORBS3 FAM120A
RPS7 ASPM GRB2 ZNF654 UBQLN1 FAM13B COASY CORO1C TAX1BP1 SIPA1L3 ATP5MC1 TOB1 CRTAP BRIP1 SLC9A7 HSP90AA1 KPNA2 KLHL8 TYW1B RAB10 GPX2 PRNP ARHGAP11B CD58 CENPK
PRMT3 RBM25 H3-3B SHTN1 POTEF EIF4G1 ANLN ATAD5 DHX36 SAMD8 ITGB4 NEO1 LCLAT1 NUP214 CLU CNOT1 DLG5 FLNB CLOCK AVEN VHL GTF2E2 U2SURP DIAPH3 DYNC2I1
PPP4R3B WDR45 CPSF6 KRT18 ARHGAP17 TUBB ACTN4 KPNB1 PMM2 TLN1 ZNF260 ASXL2 ZNF207 SMG1 UBR5 CEACAM6 NCAPG2 ENO1 ARB2A RHOA INAVA RPL29 RPN2 BICC1 SLC7A11
FAM168B RANBP9 UBE4B ELOVL5 SRRM2 ABL1 MCPH1 AHNAK NCKAP1 PARVA SYNRG UBE2M SNRNP200 CENPP KIF14 ITGB3BP PACSIN2 SMC5 HSPH1 NSD2 LRBA UQCRC2 NONO RNASE12 PRCC
PUM1 TMBIM6 ANKRD26 RRBP1 PRKAR1A SDC1 VGLL4 MRPS5 OGFOD1 PDS5A FAF2 TRAP1 PDE10A PSMB5 MKI67 SUZ12 STIL TMEM41B RACK1 CPLX2 VCP MBTD1 CD2AP HSP90AB1 UTP20
SUGP2 COMT PIK3C2A SELENOS STAT5B XRCC6 GNPDA1 ULK2 ERCC8 DCBLD2 MSN HUWE1 BCAS4 HSPA4 HNRNPU GNA11 USP37 PTBP1 ASPH CCDC34 BRI3BP PAICS ANAPC16 GAPDH NSFL1C
RNF168 RPLP1 TMPO DENND6A ATP5F1B NUCKS1 XPO4 SSX2IP NCOA3 BRCA1 SGO1 CKAP5 SEL1L ANXA2 ARPC5 MCM5 YTHDC2 NPAS2 SHKBP1 MSH6 ELF3 ATL3 LIMCH1 AUP1 ACBD6
CTSD P2RY6 PRRC2B METTL2A TAC4 EXTL3 SMG6 NLN NOL8 MUSK COPS3 TMCC1 VKORC1L1 AKR1C3 GTSE1 NUP93 CHD4 ROCK2 RPS2 FKBP4 IKBKB HECW1 MRPS11 SNW1 TMX1
FTL ADGRG6 P3H4 TNFAIP8 TNRC18 ZSWIM6 RDX DNAJC22 ATL2 TXNDC12 SEPTIN9 GOLGA1 ATP2B1 MGME1 HIPK2 PDE3A SLC35E1 CCNK GALNT1 RNGTT EPHX1 TOR3A SPOPL EMC4 CNIH1
HNRNPA2B1 MAP7D2 TEAD1 CNTRL MPHOSPH9 LARS1 RPL15 RPS20 RPS3 ATP5F1A RRM1 HSPA5 HEATR1 SSRP1 TIMELESS AKR1C2 SNX6 EPB41L4A SNX9 CYP4F3 MBTPS2 TTLL10 SLC6A6 COPE RSRC1
BAZ1A NIBAN2 NACC2 ITGB1 ATP2A2 SEMA3A FLVCR1 RPL28 YWHAZ GPC1 TP53I11 EHD4 FAT1 BSG PHB2 FANCI YIF1B ADPGK DCTN4 AGPAT3 TMED8 PTMA MDM4 RPS23 CPSF3
SRFBP1 MAPKAP1 PDE4B EIF4B KMT2A SBNO2 NPLOC4 CLIP1 PSMD2 PRR11 FTH1 KTN1 CRIM1 CLPTM1 HS2ST1 RPL38 VIM GGCX RAD51B FZD6 DHDDS SLC1A5 CHCHD3 LDHB NUP58
CBX5 PAWR FNBP4 MTDH FLII ZNF791 CMIP PLIN4 CALM1 ZNF146 RNF103-CHMP3 CCAR1 TANGO6 MPZL1 RPL14 TFG PAPPA MARCKS NUP160 LLGL2 NOP53 RHBDD1 DNM2 IGF2BP1 DOK4
KRT8 BUB1 CARMIL1 PDIA6 EMC3 ARL6IP1 FRS2 GCLC MLLT3 CLCN7 KRT81 DHX9 NCOR2 AMBRA1 BUD23 RPS8 RECQL KDELR1 IGF2BP3 TPX2 MAP1B TRIP12 COL5A2 GANAB SUMO1

Down-regulated or lower (500):
AAK1, AARS1, ABCC2, ABCC3, ABCC4, ABHD2, ABL2, ABTB3, ACACA, ACBD5, ACTN1, ACTR10, AHCYL2, AK1, AKAP13, ALDH3A2, ALDH3B1, ALPK2, ANAPC7, ANK3, ANKIB1, ANKLE2, ANKRD11, ANKRD17, ANKRD44,
ANKS1B, ANP32A, ANTXR1, ANXA13, AOPEP, AP2A1, APP, APPBP2, AQR, ARF4, ARHGAP12, ARHGAP26, ARHGAP42, ARHGAP5, ARHGEF11, ARHGEF28, ARIH1, ARL15, ASAP1, ASH1L, ASXL1, ATP11B, ATP1B3, ATP5F1C, ATXN1,
ATXN2, ATXN3, AVL9, B4GALT1, BAZ2B, BBX, BCAS3, BCL2L1, BICD1, BIRC6, BMERB1, BMPR1A, BMPR1B, BRAF, BTBD9, C5, CA12, CACNA1D, CAMK1D, CAMSAP2, CAPN2, CCNY, CDC42SE2, CDR2, CDYL,
CELF1, CEP192, CFAP36, CFH, CHD9, CHST11, CLASP2, CLIC4, CLIP2, CMSS1, CNNM1, CNTN1, CNTNAP3B, COG5, COL4A5, CP, CPNE4, CRYBG3, CSNK2A2, CSTPP1, CTBP2, CTSB, CUX1, CYB5B, CYP24A1,
CYRIB, DAPK1, DCAF5, DDX56, DENND1A, DENND4A, DENND4C, DFFA, DGKD, DHX57, DIAPH2, DIP2B, DMXL1, DNAAF9, DNAH14, DNAJC5, DNMT3A, DSG2, DTNB, DUSP16, ECHDC2, EEF2K, EGFR, EHBP1, EIF2AK1,
EIF4G3, ELK4, ELL2, ELMO1, EML4, EPC1, EPS8, ERC1, ERC2, ERRFI1, ESYT2, ETFA, ETNK1, EVA1C, EVI5, EXOC6B, FAF1, FAM107B, FAM135A, FARSB, FBXL20, FBXO11, FBXO34, FCGBP, FCHSD2,
FDPS, FGD6, FILIP1, FLNA, FMNL2, FN1, FNDC3B, FOSL1, FOXP1, FRMD3, FRYL, GCLM, GHITM, GIGYF2, GLIS3, GNAQ, GNB1, GOLGA8B, GOLGB1, GOLM2, GOLPH3L, GON4L, GPCPD1, GPRC5A, GRAMD1A,
GRAMD1B, GRB10, GTF2IRD1, GULP1, HEATR5A, HERC2, HERC4, HGD, HIF1A, HIP1, HKDC1, HSPA9, IGBP1, IGSF1, IL1R1, ITGA3, ITPRIPL2, JMJD1C, KANSL1, KCNT2, KDM2A, KDM5B, KDM6A, KIAA0319, KIF13A,
KIF1B, KLF5, KMT5B, KSR1, LAMC1, LEO1, LGR4, LHFPL2, LOC112694756, LPGAT1, LPP, LRMDA, LRRK2, LSAMP, LTBR, LUC7L3, LYPLA1, MACROD2, MAML3, MAN2A1, MAP3K20, MAP4K3, MAP4K4, MAP7, MBNL2,
MCU, MEF2A, MEIS3, MGAT5, MICU1, MINK1, MISP, MKLN1, MOB1A, MON2, MPZ, MSRA, MTHFD1L, MTUS1, MYO10, MYO1E, MYOF, N4BP2L2, NAP1L1, NAP1L4, NBEA, NCOA7, NCOR1, NDUFS5, NEK9,
NF1, NFAT5, NFIA, NFKB1, NFX1, NHS, NIPBL, NLGN4Y, NLK, NOSTRIN, NPM1, NQO2, NR3C1, NR5A2, NR6A1, NRG1, NRIP1, NRP1, NSD1, NTRK3, NUCB1, NUMB, NUP98, OPA3, OPHN1,
ORC5, OSBPL9, OSGIN2, P4HA1, PACS1, PAK4, PALS2, PAN3, PARD3, PARD3B, PATJ, PCNX2, PDE6D, PDE7B, PDE8A, PDXDC1, PER2, PGM2L1, PHF20, PHF21A, PHKB, PHTF1, PHYKPL, PIAS1, PICALM,
PIKFYVE, PIN4, PKP4, PLAUR, PLEKHH2, PLPP1, PM20D1, PMEPA1, POFUT3, POGZ, POLK, PPARG, PPHLN1, PPM1G, PPP1R9A, PPP4R3A, PPP6R2, PRKCA, PRKCSH, PRPF3, PRSS23, PSME3IP1, PTCD3, PTGR1, PTPN12,
PTPN13, PTPRG, PTPRM, PTRH2, QTMAN, RAB1A, RAB6A, RAD52, RAP1B, RAP1GAP2, RAPH1, RASA2, RBFOX3, RBM39, RBM47, RBM6, RBPMS, RC3H1, RCL1, RDH10, REV3L, RHPN2, RIN2, RNASE3, RNF111,
RNF13, RNF145, RNF19A, RNF38, RPH3AL, RPL30, RPLP0, RPS19, RRP1B, SAMD4A, SBF2, SCAI, SCAPER, SCFD1, SCN8A, SEC16A, SENP6, SERINC5, SERPINE1, SET, SETD5, SH2D4A, SH3KBP1, SH3PXD2B, SHANK2,
SKIL, SLC16A4, SLC17A5, SLC20A1, SLC22A3, SLC23A1, SLC25A13, SLC25A43, SLC27A2, SLC2A13, SLC35F3, SLC39A11, SLC45A4, SLC6A16, SLIT3, SLMAP, SLX4IP, SMAD2, SMAD3, SMCHD1, SNRPD2, SOCS6, SOS1, SOX4, SPATS2,
SPECC1, SPIRE1, SPPL3, SPSB1, SQSTM1, SRGAP1, SSH1, ST3GAL2, ST6GAL2, STAT3, STAU2, STK24, STX8, STXBP5, SUMF1, SUPT6H, SYT1, TACC1, TANC2, TAOK1, TBC1D22A, TBC1D8, TBX18, TC2N, TCF12,
TFPI, TGFBR2, TGOLN2, THSD4, THSD7A, TJP1, TM7SF3, TM9SF3, TM9SF4, TMEM164, TMEM165, TMEM245, TMEM87B, TMOD3, TMPRSS4, TNFRSF10A, TNPO1, TOGARAM1, TP53, TP63, TRAF3, TRAPPC8, TRAPPC9, TRIO, TRPM7,
TSG101, TTC8, TXN2, UACA, UBAP2, UBASH3B, UBE2D2, UBE2E2, UBE2G1, UBE2H, UBE2R2, UBXN2A, UNC13B, UPF3A, URI1, USP3, USP36, USP47, USP53, USP54, UTY, VAC14, VMP1, VPS13B, VPS13C,
VPS35L, VPS53, VPS54, VPS8, WAC, WDR44, WDR70, WWOX, XIAP, XRCC4, YAP1, YIPF4, ZBTB20, ZBTB35, ZCCHC7, ZDHHC17, ZFAND6, ZFC3H1, ZFHX3, ZKSCAN1, ZMYM2, ZMYM4, ZNF236, ZNF704, ZNRF1

Gene set: A549 TRANYLCYPROMINE 10NM 24H
